BRD-K11516621
Homo sapiens, Harmonizome dataset LINCS L1000 CMAP Chemical Perturbation Consensus Signatures

Set type: small molecule perturbation
Association: gene-small molecule associations by differential expression of gene following small molecule perturbation
Measurement: gene expression by L1000 assay

Increased expression (254):
ITM2C, NDUFS3, HIF3A, PSMA7, SOSTDC1, SRPK3, ARL3, FAU, SNRNP25, ACTR5, GID8, EMILIN1, KREMEN2, NDUFB8, ATP5F1B, PRDM12, FXYD1, EIF3I, CNR2, MRPL40, SNAP29, SDS, NECAP2, DIDO1, GRIN2C,
UNC5B, MVB12B, TAF12, CFAP20, SULT4A1, DPF3, VAMP5, USP13, LLGL2, SECTM1, PSMD1, POLR2C, PRODH, ZFP36L2, DDOST, NDUFA7, CDC6, ADAMTS13, PDCD5, ZNF507, FKBP15, TPX2, CYP2J2, SEC14L5, MED9,
DGKG, DLX2, MIS18A, MCM10, KCNN3, HEXIM1, POLR2L, MYOG, LDB1, CALB2, S100B, KCNH2, UCKL1, BEST2, HAUS5, DHX35, CAPZB, RGS19, GALR3, ECE2, GALNS, RAD51C, GCK, FAM90A1, INHBC,
IFIT1, IK, UBA52, GUK1, CWF19L1, RNF114, NCR3, MYCBP, HLA-DOA, ZNHIT1, MKI67, VSTM4, RAC2, SPIB, PPP2R5D, UFD1, PPP6R3, NAALADL1, C19orf53, CCDC15, TMEM14A, PSPN, MRPL35, SNRNP40, ABT1,
GTF2A1, CREG1, GRHPR, TRNAU1AP, CA7, EFHC2, GUCA2B, PSMD3, TK1, GAL, GDF9, NDN, CEP104, ART1, CDK5, HOXC11, PDE6A, HMX1, PNMA8A, SLC7A4, ANGPT4, RAMP1, ATP5MC3, EDN3, CSH1,
MAPK14, CENPA, ASNSD1, HOXA4, TERF2IP, REEP2, PDK2, RAB5C, PLPBP, HSPA14, ZNF207, CCR4, HDHD5, MYL1, SLC27A5, ISOC2, TIMM10, PSMC2, ACHE, KIF20A, ARHGAP25, GLT8D2, OSTF1, GUCA2A, ORC3,
PACC1, SIVA1, TYROBP, COX8A, TYW1, NCAPD2, BCL2L10, MRPL22, H1-4, FKBPL, ADRM1, MAGOH, TTC1, CDC123, ARPC1A, SUPT4H1, IGFALS, OGFR, GPR153, H2AC13, PLSCR1, FCER1G, NDUFB6, NXPH4, EPB41,
GH2, PKMYT1, CD101, CYP27A1, NDST4, POLB, MMP11, AVPR2, ADTRP, RIOK2, CAMK2G, DNAH6, GAD2, SIRT4, TMPO, SDHB, ILK, COL9A3, ECI2, ARMC7, CD300C, GRB2, SOD1, ATP5IF1, EDF1,
AK2, MRPL39, IDH2, DDX27, DDX49, C1orf35, TPMT, KIR2DS4, SSX2IP, RBMS1, SEPTIN4, HIVEP3, DHTKD1, BBS4, MS4A12, SARDH, MPC2, ATAD2, GNAO1, CPLANE2, USP15, ADISSP, DBP, CD164, CXCR5,
NDUFB4, NEU3, NEIL3, AAAS, CLN5, MYL3, AP3B1, NTNG1, TPD52L2, ZW10, EML1, NOC2L, XPNPEP3, EXO1, IFNA14, SLC2A4RG, DHFR, RTF2, GCG, PSMD12, H1-2, DLK1, PSMB3, USP18, DPM1,
SLC18A3, GNB1L, RPS20, AGPAT1

Decreased expression (248):
BAZ2B, TRIB1, SOS2, SUPT7L, GOLPH3, RBM6, SGSM2, AGFG1, SULT1C2, SEH1L, PTBP2, C1orf56, BHLHE40, ENTPD4, E2F3, NCBP3, ARID5B, TTC9, ALG13, STX6, AREL1, GSDME, RMND5B, RASAL2, ENC1,
CXCL2, IPCEF1, DENR, HIF1A, MAP4K3, FOXN3, CEP68, FZD3, PPP4R1, ADO, TNFRSF9, GPRC5B, SGPL1, PKD2, IER3, NEAT1, EIF4E, ATMIN, MAP3K4, SLC30A9, AP1G2, NAB1, LY75, SHLD2, MTMR2,
PRPS2, SLC4A7, WDR6, SP2, ABCA5, RDH11, BICD1, DENND4B, TAOK1, KATNBL1, ZNF112, QKI, DNAJB12, ZNF318, MAN2C1, TANC2, TCHH, ZNF208, PANK2, RGS17, MUC1, EOGT, RNF220, SLC12A8, PIEZO2,
MAP3K9, LINC01565, NRIP1, IBTK, CRTAP, SAV1, NUDT4, IRAK1, DPYSL2, SLC7A11, KLHL2, MARCKS, MAP2, HNRNPDL, BBIP1, PLXNB1, HKDC1, DUSP4, KRT14, NEDD9, CCN2, MGAT2, VCPKMT, PHLDA2, IRS1,
TTC19, PRDM5, SPTBN2, ATP9B, NFATC2IP, SMS, NOTCH2NLA, PKM, LCMT2, RTRAF, SEMA3C, LAMC2, CTCF, SMAD2, CRIM1, KCNK1, PDXK, BMAL2, RHOQ, VEGFA, WWP1, VGLL3, PRRC2C, CHM, PHF11,
GEMIN8, TECPR2, ARAP3, CAMSAP2, NAMPT, GFPT2, CLASRP, IGF1R, LIF, SINHCAF, IL15, TMX4, WDR43, NEIL1, BAG5, USP32P2, PHLDA1, NUCKS1, KHNYN, STS, MAPK1IP1L, ETAA1, NCF2, HMGN4, SLC7A1,
FAM3C, KIF21B, SMARCA4, DUSP5, MAP4K5, OXCT1, TSBP1, PIM1, IFRD1, POMT2, CAPRIN2, IQSEC1, AMIGO2, TASP1, ARF6, GRK4, VLDLR, FHIP2B, PGGHG, DRC8, UBXN2B, CREB5, AP5M1, SHC3, SRR,
TIMM9, ATP11B, SMAD3, VAPA, PDE1A, ZNF37BP, TOPBP1, MCL1, DDRGK1, FOSL2, KHDRBS3, MTMR3, CD55, EPB41L5, SLC67A1, ZDHHC17, METTL25B, DNM1L, MNT, TMPRSS2, MPRIP, SLC37A1, NOVA1, SETD4, TAX1BP3,
AACS, IDH3G, BABAM2, ATRX, LZTS3, TM4SF1, HPS4, XBP1, SYT17, DEDD, SOCS3, CDK16, BACH1, USP3, ZNF146, RAB5A, APPBP2, OTUD4, SLC19A2, OR7E14P, ZNF587, ANGEL2, SLC25A16, TMX1, MYC,
SMC1A, POLI, FAM131B, MANSC1, SLC12A6, HNRNPA2B1, CTBP1, CCDC22, PPP3CC, TSEN2, NEMF, ZNF334, ZBTB22, USP22, KLHL3, AMOTL2, DNASE1L1, GOLT1B, CCNI, PSORS1C1, TRIP10, CNOT6, METTL18
